Organism: Homo sapiens
Source: Harmonizome dataset Carcinogenome Chemical Perturbation Carcinogenicity Signatures
Set type: small molecule perturbation
Association: gene-small molecule perturbation associations by differential expression of gene following small molecule perturbation
Measurement: gene expression by L1000 assay

Increased expression (17):
- ABCC5 (ATP binding cassette subfamily C member 5)
- GSTZ1 (glutathione S-transferase zeta 1)
- GPER1 (G protein-coupled estrogen receptor 1)
- NUDT9 (nudix hydrolase 9)
- CXCL2 (C-X-C motif chemokine ligand 2)
- UBQLN2 (ubiquilin 2)
- CYCS (cytochrome c, somatic)
- CIAO3 (cytosolic iron-sulfur assembly component 3)
- NOSIP (nitric oxide synthase interacting protein)
- CCL2 (C-C motif chemokine ligand 2)
- HOXA10 (homeobox A10)
- ABHD6 (abhydrolase domain containing 6, acylglycerol lipase)
- CHN1 (chimerin 1)
- DYRK3 (dual specificity tyrosine phosphorylation regulated kinase 3)
- SATB1 (SATB homeobox 1)
- SFTPB (surfactant protein B)
- KIF20A (kinesin family member 20A)

Decreased expression (28):
- RPS4Y1 (ribosomal protein S4 Y-linked 1)
- PCNA (proliferating cell nuclear antigen)
- DHRS7 (dehydrogenase/reductase 7)
- ZNF586 (zinc finger protein 586)
- IARS2 (isoleucyl-tRNA synthetase 2, mitochondrial)
- HSD17B11 (hydroxysteroid 17-beta dehydrogenase 11)
- UBE3C (ubiquitin protein ligase E3C)
- TWF2 (twinfilin actin binding protein 2)
- TLR4 (toll like receptor 4)
- PKIG (cAMP-dependent protein kinase inhibitor gamma)
- CDKN1B (cyclin dependent kinase inhibitor 1B)
- ERC2 (ELKS/RAB6-interacting/CAST family member 2)
- CNDP2 (carnosine dipeptidase 2)
- HYOU1 (hypoxia up-regulated 1)
- ST6GALNAC2 (ST6 N-acetylgalactosaminide alpha-2,6-sialyltransferase 2)
- LDHD (lactate dehydrogenase D)
- NGRN (neugrin, neurite outgrowth associated)
- EGF (epidermal growth factor)
- WASHC4 (WASH complex subunit 4)
- ACOT9 (acyl-CoA thioesterase 9)
- TRIB3 (tribbles pseudokinase 3)
- PECR (peroxisomal trans-2-enoyl-CoA reductase)
- DDX3Y (DEAD-box helicase 3 Y-linked)
- FIS1 (fission, mitochondrial 1)
- HLA-DMA (major histocompatibility complex, class II, DM alpha)
- HSPA8 (heat shock protein family A (Hsp70) member 8)
- YME1L1 (YME1 like 1 ATPase)
- INSL4 (insulin like 4)

Set: CRCGN014_HEPG2_24H:C23
aramite 0.01 um perturbation at 24 h in HEPG2 (Carcinogenome)
